CRCGN015_MCF10A.TP53.M_24H:E13
Homo sapiens, Harmonizome dataset Carcinogenome Chemical Perturbation Carcinogenicity Signatures

bisphenol-a 99.96 um perturbation at 24 h in MCF10A.TP53.M (Carcinogenome)

Set type: small molecule perturbation
Association: gene-small molecule perturbation associations by differential expression of gene following small molecule perturbation
Measurement: gene expression by L1000 assay

Increased expression (743):
PYCR1, POLD4, DNAJB2, PCK2, IL1B, MTHFD2, CTSL, P4HA2, HMOX1, SERPINE1, NUCB2, GFPT1, PRAF2, TXNRD1, CCDC92, SLC1A4, G0S2, AARS1, HBA1, NCK2, GARS1, CHAC1, IER3, STX1A, GRB10,
MLLT11, GLRX, DDX10, ARHGEF2, LRP10, CHIC2, WIF1, SQSTM1, XPOT, ASNS, CARS1, SLC7A11, TWF2, PDGFA, PSAT1, CCNA1, TRIB1, TRIB3, VAT1, PHGDH, GFOD1, LOC128125814, SOX4, MAP4K4, ECH1,
IL1A, CDPF1, FHL2, ANO10, LARP6, STXBP2, ATF4, STUB1, FYN, UGDH, CEBPG, HMGCL, PHLDA3, PTGS2, TES, CASK, CCS, STC2, DENND2D, SIL1, STT3A, STX4, EIF4EBP1, CALU, WIPI1,
HMGA2, RABAC1, SLC50A1, HBB, ITGA5, STAMBP, SLC3A2, VSIG2, IBTK, DNAJC1, UNC5B, TGFBI, GOLGA3, DNAJB9, CDCP1, DECR1, HDLBP, P3H1, CASP2, SLC67A1, RCN1, SCCPDH, ST6GALNAC2, SARS1, GMPPA,
LPGAT1, SHMT2, LOXL1, DUSP4, IFI6, SARAF, NTM, PPCS, FAM114A1, ALDH2, ARMCX3, EGR1, IFRD1, PGPEP1, GATA2, PPARG, STXBP1, RAP1GAP, MAP1LC3B, WFS1, FOS, LRRFIP1, TARS1, PHYH, DHRS4,
GTPBP2, SEPHS2, RAB11FIP5, COPB1, CXCL2, TRIOBP, SSR3, LOC114841035, NMRK1, TERF2IP, MSX2, INO80D, DRAP1, CTTN, RAC2, PLAUR, HMBOX1, CACFD1, MAFG, MAP1B, RAB8B, COLGALT2, SLC35B1, CYP27B1, GNB5,
VPS9D1, EIF4G3, TAOK1, ITGAV, CANT1, POPDC3, DHRS7, GNA15, GAA, MBD5, CALCOCO2, DYRK3, SKIC2, MARS1, GABARAPL1, ATXN2, ACAA1, SPATA2L, LMTK1, EDEM1, YIPF2, PLK3, RBP4, HERPUD1, AMN,
FAM50A, SHC1, DUSP6, AGR2, ITGB5, LTBR, VEGFC, LIF, BDKRB2, NARS1, MNT, DIP2A, RELB, FNDC4, CCPG1, BLVRB, SMARCAL1, CSF3, TBC1D31, UBA6, TMBIM1, TALDO1, MKNK2, RPS27L, GSTZ1,
NUDT18, SEL1L3, ETHE1, EPRS1, NDE1, AKIRIN1, INHBE, KDELR3, NRDC, CAMLG, PRRG1, NRIP1, FICD, CRAT, USO1, AMZ2, ATP5F1E, TNFRSF12A, SLC1A5, WDTC1, HBEGF, BHLHE40, YARS1, VPS11, RHOF,
ACOT13, ARCN1, SSH3, ECM1, TMEM134, GPR137B, ABCG1, NRBF2, ZMAT3, AVEN, CXCL8, PXDC1, GRN, ANO1, NUPR1, CCL22, RBKS, LAMC2, LIN37, BBC3, CUX1, GNAI2, RNF103, MKRN1, SH3BGRL3,
AOC1, ULBP2, SEC22B, TRADD, TMEM40, PKIG, MZT2B, POMT2, TRIM13, GPX2, FAH, FOXO4, MAGED2, PMAIP1, CAPRIN2, ATP9A, SIAH1, MAP4, KDSR, LAMB3, SEMA5A, R3HDM4, PRSS3, PGM3, BDNF,
KIF21B, HAX1, ZNF768, LPO, GALE, ZMIZ1, USH1C, RUSC2, KDM4A, BCL10, ABHD4, ZMYM2, CAMTA2, PROZ, IFT88, ZNF160, CREB3L2, ANKRD11, ATM, ZNF652, STX8, IFT20, SLC31A1, KDM5A, LRCH3,
MICALL1, DYNLT3, TNFRSF10B, NUP58, EREG, ACVR1, SLC2A10, UBE2L6, IL6, DCUN1D4, EIF1, SMURF2, CDC42SE1, B4GALT4, SH2D2A, ARFIP2, NOL3, TRIP12, ERN2, BCL2A1, ENOX1, TMEM94, OSGIN1, FAM222B, CTSB,
MARK4, ABTB2, DNAJC10, COPG1, SSR4, LOC102724560, FN1, PGLS, GSTK1, INHBA, VPS8, WARS1, TRIM8, HAUS2, P3H3, PIEZO2, MZT2A, ETV5, TSPAN13, CDK2AP2, SEC24A, BCORL1, FBXO2, JTB, CD55,
CD82, SLC35D2, YPEL5, SYNGAP1, KDM6B, TPM2, DNASE2, EIF4A2, ZRSR2, SUCO, SPSB1, SLC9A1, AKR1C3, NIT1, FSTL3, NADSYN1, MVP, ATG9A, TIPARP, ATOSB, PAOX, ARHGEF5, F7, CSGALNACT2, CCL3L3,
ZNF358, CSNK1E, UPP1, UQCR11, PROS1, KLF10, SLC35F6, GABARAP, BEST1, PHKA1, ACY1, NT5M, MANBA, AMIGO2, AKR1A1, AKTIP, CTSF, ORAI3, ANXA10, IRGQ, CHPF2, CHMP4B, TPBG, KCTD17, EIF5AL1,
ASAP2, RASL11B, CASZ1, SLC37A4, PRL, CDIPT, LMBR1L, CDK5RAP3, METTL25B, CTAGE8, HAGH, PRSS23, SNX19, DDIT4, AVPI1, ATF6, UGGT2, XYLT1, KIF3B, KIFC3, LGI2, MAGED1, MID1IP1, COL4A1, ATMIN,
KIF3C, FBXW4, SPRY4, CSRNP2, ST3GAL1, SFXN3, CAP1, RAP1B, TNFRSF6B, BAZ2B, JMJD1C, TUBB2B, TM9SF3, SNCA, PTK6, FUT5, ATP6V1F, TSTD1, DNAJC4, ACAD10, CAVIN3, KRT33B, ITPRID2, ZNF365, ZDHHC24,
SYNE3, IL24, LITAF, ZNF611, JAK1, TCP11L1, MAP3K20, COL1A1, ANXA5, CTBS, DBNDD1, HSD11B1, LAGE3, JARID2, VAMP4, DOCK5, FBXL12, AKR1C1, NUTF2, TBCB, THBS2, SPATA20, TFF1, PRSS2, ZBTB10,
GOLPH3L, CSRP1, EDF1, GID4, GPR153, LCMT1, LAD1, LONP2, MFGE8, MUC13, SERPINB1, PTPRE, GCC1, LMF1, APBB2, DNASE1L1, ABCC3, AQP9, BSDC1, FKBP14, TXLNA, FAM131A, PDLIM1, YIF1A, SDK2,
STRN3, PORCN, LTBP1, PLEK2, PF4, ATP2B1, SUPT3H, CEPT1, NT5C, QSOX1, CUEDC2, NGF, TTC17, MACO1, UFM1, VPS54, DSE, FDX1, CUL7, MOSPD2, APOL2, MYO1E, KRT18, CEP112, HNRNPL,
TBC1D19, FAXDC2, GSTM3, PIPOX, HAO2, HYI, HS1BP3, ACADVL, NBAS, TTC28, CDX1, SPG11, PRH1, AP1G1, TXNDC15, GCC2, OFD1, C4BPB, DENND10, ADAM9, EBLN2, HGSNAT, EPHA2, NOTCH2NLB, PAPPA,
ERCC1, POLR3D, HSF2BP, GDI1, SLC30A1, VPS35, ETFB, MALT1, OSMR, SEC31A, GDPD5, PZP, TGIF1, TJP1, SLC22A7, FUT8, CMPK1, GOLGA8N, TGFA, USP9X, ATP8B1, SLC6A9, PIGV, TSPYL1, DXO,
CALCOCO1, NPY5R, ZCCHC8, CLIP1, PLD2, IQSEC3, LHPP, WNT7A, ATP1B1, UAP1, SCG5, ANKZF1, KCTD5, ADAMTS1, SLC16A4, NFE2L1, ZNF646, BDKRB1, NDRG1, MACROD1, MST1R, ITCH, SLC20A1, PHKB, NIBAN1,
FKBP11, MRPL57, MICAL2, IL1RAPL1, TBC1D8B, ANGPTL4, PHF21A, ITGA2, RBCK1, CARS2, ABCA2, RAB3GAP1, EEIG1, IRS1, BTG1, SRPRB, MICAL1, ECI2, SAR1A, MMP14, ZFP64, PCBP4, FKBP9, SHC3, ALDH8A1,
TUFT1, CREB5, CCDC87, PTHLH, FOSL1, ULK2, NQO1, XKR8, LMO2, SMIM10L1, TSPAN31, PINK1, CNPY4, RABGGTB, ADAM12, PRB4, RAB13, MED13, ALAS1, LYRM1, TTC38, UBE4A, ADGRG1, BPHL, MSRB2,
RTCA, TMEM140, TMEM59, PABPC3, LUZP1, KIFBP, PSD3, CLTC, C8B, ZDHHC18, HTR1F, SPINT2, ZCCHC24, RDH14, COMP, CNRIP1, EVA1B, RPS25, CYB5R3, PODNL1, B4GALT7, DAPP1, MAPK3, PYGB, NPFFR1,
CABYR, GADD45A, LOC107987462, HSPA5, ANKRD40, IARS1, CHRNB2, IDH1, ICAM3, FAM8A1, TRAPPC4, PJA1, MORC4, DCBLD2, FSTL1, ANKRA2, SNAP29, SEC62, ENTPD4, HSD17B1, CDA, GOLT1A, SRPK3, ARAP2, IGF2R,
PRB3, SLC35A1, GSK3B, TMPRSS5, LGALS1, EI24, DIXDC1, QTMAN, CXCL3, TP53TG5, BCAS4, MINDY1, LXN, PRKACG, CYP24A1, GPD1, SNF8, MACF1, RRAGC, PYGL, CTSH, AMFR, BPNT1, SAMD14, ATG13,
SLC22A8, GOLGB1, UNC13D, MANF, HAMP, RAB31, SLC38A1, MRC2, IST1, ALPK1, AUP1, TMED9, AOX1, CRYL1, ZEB2, FAT1, ITGA10, MARCHF2

Decreased expression (1000):
CCNB2, MYBL2, POLE2, PCNA, KIF20A, CDC45, MCM3, CCNA2, DCK, PSRC1, BIRC5, AURKB, STMN1, KIF14, CDK1, KIF11, ADRB2, FOXM1, UBR7, NUSAP1, UBE2C, ASF1B, KIF4A, GINS2, TOP2A,
MCM10, CDC20, KIF15, YKT6, COG2, RFC3, FEN1, PUF60, SPC25, KIF18B, CENPM, FIRRM, MCM7, GINS3, PLK1, SUV39H1, CDCA8, TCTA, DSN1, MCM5, HMGB2, NCAPH, ERCC6L, CCNB1, NCAPG2,
GINS1, CDK4, TCERG1, TK1, MAD2L1, PRR15L, OIP5, NUP85, DTL, PLSCR1, MCM6, RFC2, HMGCR, POLD1, NEIL3, ZDHHC6, NSDHL, MCM4, RAD51AP1, DLGAP5, ASPM, TSPAN4, CHAF1A, SMC4, EZH2,
HJURP, SNRPA, CDC6, PARPBP, ELOVL6, SRSF2, LRIG1, TTK, NASP, CCNF, CDK2, TROAP, RBL1, TPX2, TRIP13, DHFR, POLA2, DNMT1, BRCA1, FANCI, EXO1, CENPA, AURKA, XRCC6, TIMM8A,
CHAF1B, GTPBP8, CDK7, PRC1, ARHGAP11A, NEK2, ZNF274, CDC25C, CDCA3, S100A4, TRAP1, CENPU, POLE, ANKRD10, CENPN, CYCS, RPA3, HMMR, SKA1, BZW2, DUT, TIMELESS, PARP2, CORO1A, CHEK1,
FXN, RAD51, DBF4, LSM5, NAT10, PAXIP1, TFDP1, CEP55, MSH2, C1QBP, INSIG1, SDHAF3, POLR1A, UQCR10, MIS18A, NUP93, PBK, GEMIN4, TMEM106C, BUB1B, NDC80, FANCG, RRM2, COX16, GTF2A2,
BID, SRSF3, MELK, ZWINT, PARP1, CDC23, MCMBP, BORA, VRK1, WDHD1, TACC3, POLK, RAD54L, NCAPD3, SPDL1, PDSS1, CDT1, CTNNAL1, GMNN, SUPT16H, PRKAG2, CDC25A, PRPF4, NLRP2B, CAAP1,
PALB2, USP39, HMGN2, IDH3B, E2F8, UCHL5, CENPI, MKI67, NCAPD2, POLE3, ALG8, UNG, RFC4, PLK4, CDC7, ECD, SMNDC1, RPIA, RFC5, COPS7B, GPR88, BRIX1, KIF18A, CASP8AP2, PFAS,
MRPS2, FBXO5, PIMREG, SNRPB, PSMA2, CLN6, PCNT, CISD1, NELFCD, DSCC1, DTYMK, RRS1, LBR, OXCT1, HMGCS1, SYNE2, NDUFS3, SLC25A10, PPP4R3B, QTRT2, GTSE1, KIF23, TTI2, MSH6, CSTF2,
MYO19, RMI1, THEM6, POLA1, NEMP1, SNRNP25, ZNF207, STIL, SPAG5, HNRNPM, RRM1, KNTC1, ATXN7L1, TDP1, SLC1A3, TRAIP, HAT1, DHX35, LINS1, TMX2, CENPF, NSMCE4A, STOML2, HADH, TMPO,
DCAF15, NUP160, DEK, CENPE, TRMT5, POLD3, MTPAP, THUMPD2, PTGES3, CCT5, KRT15, ENOPH1, ZNF813, NUDT21, PRMT7, NUBP2, KIF22, KDM3B, CENPQ, DHX8, PCLAF, PMM2, CSTF1, GTF3C4, RBM14-RBM4,
SESN1, CPSF7, MRPS27, PRPF31, CCDC88C, ANAPC1, SNRPE, DHX57, MPC2, WDR77, CLDN8, DNAJC15, SARS2, RNF38, HMGB1, ATRIP, SHCBP1, RNPS1, DDX39A, SIVA1, QRSL1, FKBP5, LMNB1, CCDC86, ITGAE,
KLHDC3, DARS2, STEAP4, TEDC2, RACGAP1, TTYH1, CAPN15, DONSON, PYCR3, SLC9A8, NUP42, MCRS1, TTI1, ZSCAN5A, PER3, UAP1L1, E2F1, MAP3K14, PTTG1, PRCC, PRMT1, HDAC2, PAICS, GCG, POLR3K,
SYBU, GPAA1, GEMIN2, PSMC1, NSD2, DNTTIP2, SNRPD2, ILF2, ATAD2, YJU2, COQ2, FGD2, ZXDC, VBP1, DHX9, ACSM1, CEP192, ABCE1, CENPS-CORT, NUP155, POLR2K, NIF3L1, NUP133, ESRP2, YWHAH,
SYPL1, ELAC2, LAS1L, SULT1E1, CD207, FBXO34, HELLS, NDC1, NOTCH1, ZNF16, QRICH1, PSME3IP1, LOC102724594, ZNF318, SRSF7, CDC42EP4, NUDT15, SF3A3, IARS2, BAG3, TMEM39B, TMEM109, ADISSP, UMPS, HIRIP3,
FN3KRP, GNPDA1, ZNF551, HACD3, GPATCH1, ATG5, NCBP1, DHCR24, SUV39H2, AUNIP, PLP1, PRIM2, MRPS17, CCNE2, HSPB1, PCIF1, PIERCE1, DDX11, MRPL39, DFFB, BUB1, MYOF, TEX10, DDX46, PSME3,
KLHDC8A, ARHGDIB, CHEK2, KBTBD4, GLO1, RAPGEFL1, NUP62, HSPA14, ARHGAP19, PMCH, RAD54B, IDI1, PTBP1, ZMYM1, CEP72, HSD17B11, CDKN2AIP, CDC25B, NUDT1, ZNF180, DNM1, PFKM, NDUFAF7, MRPS14, STEEP1,
BANF1, RANBP1, SPTLC1, GAR1, UBXN8, CENPC, FAT2, RUVBL2, FANCE, DNAJC9, CHN1, ANP32A, FBL, INTS12, WDR70, BTG3, ATP5PB, ABT1, CKS1B, SETMAR, HERC6, SPON1, METTL16, PISD, SLC43A3,
MORC3, SNRNP40, NUP62CL, IPO4, DEPDC1, POLR2D, ZBTB7C, PEX3, SRRT, RBM48, RTF1, SNU13, UQCRFS1, AKT1, H2AX, FAM234B, UBA2, PYY, LIN9, NUP205, GOLM1, DMD, NUP54, YEATS4, NOL6,
NOVA1, AIMP1, MLH1, DNA2, NFX1, RAB33B, EED, WRAP53, NRTN, DHX15, CUTC, SRSF1, PAK1IP1, TRA2B, CCNC, IFI16, ATAD5, PSME1, LSM6, MRPL44, HSPD1, FAIM, TLR1, INSL5, DNAAF5,
PRKDC, EIF4A3, NCKIPSD, USP1, FUS, MRPL11, LOC105379278, CTCF, ECHDC1, ABI3BP, SPINK5, PGAM4, TUBGCP5, UBAC1, PGRMC1, MBIP, PA2G4, ADI1, EAPP, EXOSC2, LYSET, FDFT1, C2CD5, KLK8, RESF1,
NIP7, ARC, PNLIPRP2, SERPINB13, TMX1, WDR62, LSM3, CACTIN, COQ3, CS, VPS26C, ERH, SLC19A1, SEPHS1, ECT2, URM1, QTRT1, EXOSC9, URB2, CNOT3, IPO9, PI15, CAPN1, TMA16, GPD1L,
NR1H2, CIAPIN1, CHODL, CAV1, OSGEP, TBC1D10C, CEP70, APEX1, COPS4, MAT2B, RTL10, CITED2, MAEA, HMGB3, THOC6, DNAJC5, RBM12, KCNA3, ACYP1, NCAPG, RBMX, RANBP10, TGIF2, CDKN3, PTPRJ,
AMDHD2, FASTKD5, SLBP, SLC25A5, METTL13, UXT, GCNT2, B4GALT5, GLRX5, PCF11, TRMU, XPO1, DDX23, NOP16, TFAM, EPB41L2, WBP11, TIPIN, POLR2L, SLC5A6, TEF, MAB21L2, GADD45B, SPATA6L, U2SURP,
NUP37, METTL17, TCF21, ZNF34, RFWD3, COMMD10, NOC3L, SMIM8, NVL, RIBC2, CENPX, KANSL1, MFNG, NDUFB6, TMLHE, PSMD6, CA9, SCRIB, RECQL4, PTGER4, FASTKD3, TMEM126B, NUP88, XRCC4, SAP30,
HNRNPD, THAP12, RAB27A, SHROOM2, CHKA, ATG3, POLD2, SCAP, ELAVL1, ZCCHC4, ATP5F1B, TSC22D3, PARP16, PER1, DNMT3L, ARHGAP15, LGR4, BARD1, MRPS11, ARHGDIA, CD320, RPUSD2, NOC2L, CDC40, FGFR3,
EML4, UBE2M, RNF31, GGA2, POLR3C, ASF1A, TAF9, DHX30, SMARCD1, MFN2, MATR3, ZNF219, DKC1, UGT2B17, SOAT2, LAPTM4B, DDX28, HNRNPA3, TSPAN6, FMR1, HAUS7, KIFC1, CERT1, LMNB2, ZNF83,
MCAT, ADAMDEC1, UBP1, SH3D19, TYMS, STAT1, CRIPT, FBXL6, IFITM3, ANP32E, SNRPA1, NLGN4X, H1-10, COA1, VAMP7, CKB, UTP20, LPAR6, SMARCD2, HNRNPAB, PRPF8, PPP2R1A, PPP1R8, LCMT2, MRPL12,
MRPS7, KANSL2, MAGI1, FANCA, CKAP2, MICA, MRPL35, NUP107, NDFIP1, DDX47, SAE1, NDST3, POLR1F, ADORA3, HSPBP1, HNRNPF, CCDC169-SOHLH2, CAPRIN1, DNAJC8, ADSS2, LDHD, UBIAD1, RRP15, FASTKD4, HNRNPR,
FCF1, RBM23, AQR, PLEKHF2, NPLOC4, PUS1, NR3C2, CYB5B, SNRPF, DENND2B, ILF3, PSIP1, ATP1A4, KRT13, UNC13B, NCLN, DPM1, PDGFRL, HYAL2, SHQ1, GUCY1B1, ZNF227, MNS1, GPHN, MOCS2,
GPS1, BRCC3, MTHFD1, CBLL1, MAGOHB, PRP4K, CINP, ACTL6A, TTC27, CELSR2, SNX5, FRAT2, TUBGCP3, NUFIP1, CDH10, TAF7, TOE1, LIFR, PRCP, PRPS1L1, RABIF, CD177, PSMC3IP, KLHL20, DDX19A,
THOP1, GPR85, GNAL, TTF1, CRYBG1, LHX1, TAF5, PWP2, ID4, GYG1, SINHCAF, ARHGAP8, ITGB1BP1, TLE2, CSE1L, NRF1, SZRD1, WNT4, MED27, NAPSA, PRPF6, CLTA, SMC3, PYDC1, SAFB,
ZNF200, DERA, HLF, SETD6, HMGN5, SNTG2, SMPD4, PFDN1, RPP30, TOPBP1, CTAG2, CDKN2C, MRFAP1L1, HAUS6, DPYD, GPD2, CYP4B1, ENG, RUVBL1, TYRO3, TMEM255A, SGSH, KLK2, SSRP1, PSMG1,
ELP5, VANGL1, DHCR7, ADAMTS3, ANAPC15, TAF9B, P2RY14, KIF1B, LSG1, TAF1A, CHRNA5, KLK5, SNRPC, MIS18BP1, RGS2, ZBTB24, NDUFA8, HROB, TYW1, TJP2, WNT3, CPA1, APPL1, MEIS2, POP5,
EGLN1, GLOD4, CTSS, NANOG, EMC8, KDM1A, ZFP37, FRK, XRCC5, MRTO4, TARDBP, MAPKAPK3, WEE1, SF3A1, HUS1, CD4, RPAP1, PRDM13, ZCCHC10, TRIM52, TUBGCP4, MED12, UCKL1, PPRC1, MAK16,
IL12A, POU3F3, IFT22, MRM3, RAD21, FRG1, METTL2A, P2RY13, PNLIP, CRYBG3, RFNG, MYCBP, ING3, EMP2, RRP1B, FAN1, PPWD1, RPS6KA5, COQ7, CLEC16A, TMOD1, MTUS1, SREBF2, PDE2A, TMEM14A,
CIC, GCFC2, RYR2, NMI, ITGB3BP, MAPRE1, GLE1, WDR3, RNF115, ORC5, ALDH7A1, TAF1C, FCGBP, ICE1, ONECUT2, PIK3R4, GTF3C5, NDST4, AP1AR, H2AZ1, SCN7A, USP19, DCLRE1B, TCTN3, PGC,
PTGER2, SYNJ1, AP1B1, NIPSNAP2, PELI2, CEP76, ENPP2, DDX1, MAGEC2, IRF2, PDE3A, NAGPA, GET3, RERGL, ESPL1, LRRC31, TBL1Y, DNAJC11, EIF4H, TRAPPC13, TOMM22, DCT, EXOSC8, FASTKD2, CT55,
PDE9A, SOCS5, VARS1, DNAAF2, SYNJ2BP, MDC1, CPB1, IFRD2, PMPCA, GIMAP6, BRINP3, CUL1, HCRT, DEAF1, UTP3, CNN3, PRIM1, JRK, FOXE1, ZNF324B, RRP8, ZNF282, RAB20, HERC5, GAS1,
TLL1, ERAL1, WARS2, PUS7, TOMM6, ANKRD40CL, MPDU1, LYRM2, MEST, CTRL, BLM, MRPL4, NXT1, MAPK4, SP2, NOL11, PAXBP1, NUS1, TNFSF10, PSMC3, LANCL2, GGA3, MRPL3, CLNS1A, RBM8A
